Organism: Homo sapiens
Source: Enrichr library LINCS L1000 Chem Pert
Set type: genes differentially expressed after treatment with a drug or compound
Resource: https://clue.io/

Up-regulated or higher (41):
ABCC4 ADGRL2 ALDOC ATP2B1 CCNG2 CLPTM1 CYP51A1 DBI DHCR24 DHCR7 DST ELOVL6 ERG28 FADS1 FADS2 FAM171A1 FASN FDFT1 FDPS H2BC5 HMGCR HMGCS1 IDI1 INSIG1 LAMP2
LDLR LSS MSMO1 NSDHL PDE4B PXMP2 RPL31 SCD SQLE TCF7L2 TCTN1 TFPI TIMP3 TM7SF2 TSC22D1 XIST

Down-regulated or lower (46):
- ACTG2 (actin gamma 2, smooth muscle)
- ACTN1 (actinin alpha 1)
- ADH1B (alcohol dehydrogenase 1B (class I), beta polypeptide)
- ADH1C (alcohol dehydrogenase 1C (class I), gamma polypeptide)
- ADI1 (acireductone dioxygenase 1)
- ATF3 (activating transcription factor 3)
- BZW2 (basic leucine zipper and W2 domains 2)
- CA2 (carbonic anhydrase 2)
- CFH (complement factor H)
- CTSG (cathepsin G)
- CXCL10 (C-X-C motif chemokine ligand 10)
- CXCL8 (C-X-C motif chemokine ligand 8)
- CXCL9 (C-X-C motif chemokine ligand 9)
- DPYSL3 (dihydropyrimidinase like 3)
- EDN1 (endothelin 1)
- EFEMP1 (EGF-like fibulin extracellular matrix protein 1)
- EPHA3 (EPH receptor A3)
- ETS1 (ETS proto-oncogene 1, transcription factor)
- FABP5 (fatty acid binding protein 5)
- FGFR2 (fibroblast growth factor receptor 2)
- FPGS (folylpolyglutamate synthase)
- GATA6 (GATA binding protein 6)
- GBP1 (guanylate binding protein 1)
- GDF15 (growth differentiation factor 15)
- H2AX (H2A.X variant histone)
- HLA-DQA1 (major histocompatibility complex, class II, DQ alpha 1)
- ITGAE (integrin subunit alpha E)
- LYZ (lysozyme)
- MS4A6A (membrane spanning 4-domains A6A)
- MT1M (metallothionein 1M)
- MXRA7 (matrix remodeling associated 7)
- NFKBIA (NFKB inhibitor alpha)
- PCDH9 (protocadherin 9)
- PTGIS (prostaglandin I2 synthase)
- RCAN1 (regulator of calcineurin 1)
- RGS4 (regulator of G protein signaling 4)
- S100P (S100 calcium binding protein P)
- SLC7A5 (solute carrier family 7 member 5)
- SPINK1 (serine peptidase inhibitor Kazal type 1)
- SPON2 (spondin 2)
- TAX1BP3 (Tax1 binding protein 3)
- TNFAIP3 (TNF alpha induced protein 3)
- TRIB2 (tribbles pseudokinase 2)
- TSPAN13 (tetraspanin 13)
- TYMS (thymidylate synthetase)
- UROD (uroporphyrinogen decarboxylase)

Gene set: LJP007 HA1E 24H-masitinib-10
